Gene list: LJP007 HA1E 24H-bosutinib-3.33
Species: Homo sapiens
Database: Enrichr library LINCS L1000 Chem Pert
Set type: genes differentially expressed after treatment with a drug or compound
Resource: https://clue.io/

Up-regulated or higher (50):
- SLC3A2 (solute carrier family 3 member 2)
- HSD17B11 (hydroxysteroid 17-beta dehydrogenase 11)
- GDF15 (growth differentiation factor 15)
- MARS1 (methionyl-tRNA synthetase 1)
- LRRFIP1 (LRR binding FLII interacting protein 1)
- ACTA2 (actin alpha 2, smooth muscle)
- FRY (FRY microtubule binding protein)
- CXCL9 (C-X-C motif chemokine ligand 9)
- ASNS (asparagine synthetase (glutamine-hydrolyzing))
- MTHFD2 (methylenetetrahydrofolate dehydrogenase (NADP+ dependent) 2, methenyltetrahydrofolate cyclohydrolase)
- PYCR1 (pyrroline-5-carboxylate reductase 1)
- ANXA3 (annexin A3)
- PSAT1 (phosphoserine aminotransferase 1)
- TXNRD1 (thioredoxin reductase 1)
- TCIM (transcriptional and immune response regulator)
- H1-0 (H1.0 linker histone)
- GNLY (granulysin)
- AQP3 (aquaporin 3 (Gill blood group))
- DDIT4 (DNA damage inducible transcript 4)
- CXCL5 (C-X-C motif chemokine ligand 5)
- PHGDH (phosphoglycerate dehydrogenase)
- PDGFA (platelet derived growth factor subunit A)
- PCK2 (phosphoenolpyruvate carboxykinase 2, mitochondrial)
- SYBU (syntabulin)
- PIP (prolactin induced protein)
- RPS6KA2 (ribosomal protein S6 kinase A2)
- ATF4 (activating transcription factor 4)
- EIF4EBP1 (eukaryotic translation initiation factor 4E binding protein 1)
- IFRD2 (interferon related developmental regulator 2)
- WARS1 (tryptophanyl-tRNA synthetase 1)
- CRIP1 (cysteine rich protein 1)
- SLC7A5 (solute carrier family 7 member 5)
- SLC7A11 (solute carrier family 7 member 11)
- LITAF (lipopolysaccharide induced TNF factor)
- KRT7 (keratin 7)
- CEACAM6 (CEA cell adhesion molecule 6)
- SLC1A4 (solute carrier family 1 member 4)
- NIBAN1 (niban apoptosis regulator 1)
- SLC7A1 (solute carrier family 7 member 1)
- IFRD1 (interferon related developmental regulator 1)
- COL3A1 (collagen type III alpha 1 chain)
- KHDRBS3 (KH RNA binding domain containing, signal transduction associated 3)
- SORBS3 (sorbin and SH3 domain containing 3)
- YARS1 (tyrosyl-tRNA synthetase 1)
- PACSIN2 (protein kinase C and casein kinase substrate in neurons 2)
- CRIM1 (cysteine rich transmembrane BMP regulator 1)
- DDX3Y (DEAD-box helicase 3 Y-linked)
- SHMT2 (serine hydroxymethyltransferase 2)
- TMC5 (transmembrane channel like 5)
- RPS4Y1 (ribosomal protein S4 Y-linked 1)

Down-regulated or lower (40):
CHI3L1 PLIN2 CA12 PLOD2 GAGE3 SRPX ADAMTS1 PRKAR2B CYP1B1 PLOD1 IGFBP5 LOX BNIP3 MGP PLA2G2A LAMB1 CLEC2B MDK NT5DC2 TCF4 PDGFC IFI16 FGFR3 SOX4 GOLGA8A
SPON2 DSP TMT1A ID4 PRAME FBN1 XIST COLEC12 ADD3 PRDX2 EPHA3 P4HA2 LGALS3BP TMEM158 BNIP3L
